Organism: Homo sapiens
Source: Enrichr library LINCS L1000 Chem Pert
Set type: genes differentially expressed after treatment with a drug or compound
Resource: https://clue.io/

Up-regulated or higher (180):
ABHD4, ACSL3, ADIPOR2, AIM2, AKAP8L, AKR1C1, AKR1C2, ANG, ANKRD12, AQP9, ARAP2, ASNS, ATF3, ATF4, ATF5, ATG12, ATP1B1, ATP2B1, ATP6V0B, AZGP1, BAG3, BRD2, BTG3, C3orf52, C4BPB,
CALU, CBR3, CCL20, CDKN1A, CEACAM6, CEMIP, CEMIP2, CHI3L1, CLU, COL11A1, COL1A1, COL6A1, CSRP2, CYLD, DHDDS, DNAJB9, DNTTIP2, DUSP14, EIF5, ELL2, EMC3, EMP3, ENPP1, ENPP2, ETNPPL,
FASTKD5, FCGR3B, FEM1C, FKBP11, FN1, FOSL1, GABARAPL1, GADD45A, GADD45B, GADD45G, GCLC, GLA, GLRX, GLUL, GNLY, GPC3, GSAP, GZMB, HBB, HLA-DQA1, HMGCS1, HMOX1, HP, HSPA5, HSPA6,
HSPA8, ICAM1, IDI1, IER2, IGHMBP2, KCTD5, KDELR3, KDM3A, KEAP1, KLF10, KLHL21, LDLR, LEF1, LHX2, LPAR6, LRRC15, LTB, MAFB, MAP1LC3B, MAP2K3, MCOLN1, ME1, MIOS, MIR22HG, MYO10,
NAV3, NEDD4L, NEU1, NFATC1, NFKBIA, NPC1, NPL, NPTX2, NRIP3, NUP58, NUP98, NUPR1, ODC1, ORM1, OSER1, PLIN2, PPIF, PPP1R15A, PRF1, PSAP, PSME4, RAE1, RBP4, RIOK3, RLF,
RNASE4, RND1, RSRC2, RYBP, S100P, SAT1, SCD, SCGB2A2, SDCBP, SEC24A, SEC62, SELENBP1, SELENOP, SERPINA3, SERPIND1, SERPINF1, SERPINI1, SFN, SLC19A2, SLC20A1, SLC30A1, SLC7A11, SNX11, SOD2, SORD,
SPINK1, SQSTM1, STEAP1, STK17A, STX1A, SUCO, TF, TGFBI, TIMP3, TMEM41B, TMEM70, TPST2, TSPAN13, TSPAN5, TUBB2A, TUFT1, TXNL4B, UBXN4, UGCG, USP14, USP47, WIF1, WWP1, YPEL5, ZBTB18,
ZC3H15, ZNF12, ZNF267, ZNF394, ZNF91

Down-regulated or lower (122):
- LMO2 (LIM domain only 2)
- TYMS (thymidylate synthetase)
- PBX1 (PBX homeobox 1)
- RAB31 (RAB31, member RAS oncogene family)
- CDC20 (cell division cycle 20)
- B4GALT5 (beta-1,4-galactosyltransferase 5)
- EGFR (epidermal growth factor receptor)
- PIEZO1 (piezo type mechanosensitive ion channel component 1 (Er blood group))
- C7 (complement C7)
- PLS1 (plastin 1)
- DKK3 (dickkopf Wnt signaling pathway inhibitor 3)
- NIPSNAP2 (nipsnap homolog 2)
- ITGA3 (integrin subunit alpha 3)
- TRIP13 (thyroid hormone receptor interactor 13)
- MALL (mal, T cell differentiation protein like)
- GINS1 (GINS complex subunit 1)
- TPM1 (tropomyosin 1)
- TOX (thymocyte selection associated high mobility group box)
- IGFBP5 (insulin like growth factor binding protein 5)
- SRI (sorcin)
- PLAT (plasminogen activator, tissue type)
- GPD1L (glycerol-3-phosphate dehydrogenase 1 like)
- ADGRG6 (adhesion G protein-coupled receptor G6)
- PSIP1 (PC4 and SRSF1 interacting protein 1)
- CCND1 (cyclin D1)
- CDC25B (cell division cycle 25B)
- AKR1B1 (aldo-keto reductase family 1 member B)
- PXDN (peroxidasin)
- NRP1 (neuropilin 1)
- CCNF (cyclin F)
- TPM2 (tropomyosin 2)
- TUBA1A (tubulin alpha 1a)
- PCNA (proliferating cell nuclear antigen)
- ZNF185 (zinc finger protein 185 with LIM domain)
- KRT7 (keratin 7)
- RUVBL1 (RuvB like AAA ATPase 1)
- CDH3 (cadherin 3)
- PAM (peptidylglycine alpha-amidating monooxygenase)
- PCLAF (PCNA clamp associated factor)
- LDOC1 (LDOC1 regulator of NFKB signaling)
- HMGB3 (high mobility group box 3)
- LY6E (lymphocyte antigen 6 family member E)
- SUCLG2 (succinate-CoA ligase GDP-forming subunit beta)
- TARBP1 (tRNA guanosine 2 -O-methyltransferase TARBP1)
- CCNB2 (cyclin B2)
- CDK4 (cyclin dependent kinase 4)
- TRIM14 (tripartite motif containing 14)
- NDN (necdin, MAGE family member)
- NR2F2 (nuclear receptor subfamily 2 group F member 2)
- MYH10 (myosin heavy chain 10)
- IFIT1 (interferon induced protein with tetratricopeptide repeats 1)
- LGALS3BP (galectin 3 binding protein)
- CD69 (CD69 molecule)
- TUBG1 (tubulin gamma 1)
- CENPA (centromere protein A)
- NUP210 (nucleoporin 210)
- ARHGAP29 (Rho GTPase activating protein 29)
- MAD2L1 (mitotic arrest deficient 2 like 1)
- BASP1 (brain abundant membrane attached signal protein 1)
- LHFPL6 (LHFPL tetraspan subfamily member 6)
- SFRP1 (secreted frizzled related protein 1)
- NFIB (nuclear factor I B)
- MEIS1 (Meis homeobox 1)
- IMPDH2 (inosine monophosphate dehydrogenase 2)
- IGSF3 (immunoglobulin superfamily member 3)
- MGP (matrix Gla protein)
- MTMR11 (myotubularin related protein 11)
- LDHB (lactate dehydrogenase B)
- PLAC8 (placenta associated 8)
- SCG2 (secretogranin II)
- PNMA2 (PNMA family member 2)
- BICC1 (BicC family RNA binding protein 1)
- COQ9 (coenzyme Q9)
- TSPYL5 (TSPY like 5)
- PLK1 (polo like kinase 1)
- KAZN (kazrin, periplakin interacting protein)
- SPINT1 (serine peptidase inhibitor, Kunitz type 1)
- TOP2A (DNA topoisomerase II alpha)
- OBSL1 (obscurin like cytoskeletal adaptor 1)
- ERLIN1 (ER lipid raft associated 1)
- MRPL12 (mitochondrial ribosomal protein L12)
- TIMM9 (translocase of inner mitochondrial membrane 9)
- SF3B3 (splicing factor 3b subunit 3)
- AKT3 (AKT serine/threonine kinase 3)
- TUSC3 (tumor suppressor candidate 3)
- IGFBP6 (insulin like growth factor binding protein 6)
- PTGIS (prostaglandin I2 synthase)
- CAMK2N1 (calcium/calmodulin dependent protein kinase II inhibitor 1)
- LXN (latexin)
- C1QBP (complement C1q binding protein)
- JADE2 (jade family PHD finger 2)
- DAPK1 (death associated protein kinase 1)
- EFEMP1 (EGF-like fibulin extracellular matrix protein 1)
- GAS1 (growth arrest specific 1)
- RARRES1 (retinoic acid receptor responder 1)
- RGS4 (regulator of G protein signaling 4)
- ADCY9 (adenylate cyclase 9)
- PGM1 (phosphoglucomutase 1)
- PRKCA (protein kinase C alpha)
- CRABP2 (cellular retinoic acid binding protein 2)
- HOPX (HOP homeobox)
- PTGS1 (prostaglandin-endoperoxide synthase 1)
- PRKCD (protein kinase C delta)
- FSTL1 (follistatin like 1)
- RAB25 (RAB25, member RAS oncogene family)
- KIF20A (kinesin family member 20A)
- SEPHS1 (selenophosphate synthetase 1)
- SPARC (secreted protein acidic and cysteine rich)
- STON1 (stonin 1)
- MYBL1 (MYB proto-oncogene like 1)
- TFPI2 (tissue factor pathway inhibitor 2)
- SRD5A1 (steroid 5 alpha-reductase 1)
- MYOF (myoferlin)
- SLC4A4 (solute carrier family 4 member 4)
- FAM216A (family with sequence similarity 216 member A)
- PRKDC (protein kinase, DNA-activated, catalytic subunit)
- PDE9A (phosphodiesterase 9A)
- PFKP (phosphofructokinase, platelet)
- MAL (mal, T cell differentiation protein (MAL blood group))
- SVIL (supervillin)
- DAG1 (dystroglycan 1)
- TUBB6 (tubulin beta 6 class V)

Gene list: LJP006 BT20 24H-radicicol-10
